Gene set: SA-102676
Species: Homo sapiens
Database: Harmonizome dataset LINCS L1000 CMAP Chemical Perturbation Consensus Signatures
Set type: small molecule perturbation
Association: gene-small molecule associations by differential expression of gene following small molecule perturbation
Measurement: gene expression by L1000 assay

Increased expression (1):
NFATC3
